sulfamethizole
Homo sapiens, Harmonizome dataset LINCS L1000 CMAP Chemical Perturbation Consensus Signatures

Set type: small molecule perturbation
Association: gene-small molecule associations by differential expression of gene following small molecule perturbation
Measurement: gene expression by L1000 assay

Increased expression (2):
- STXBP1 (syntaxin binding protein 1)
- RRP8 (ribosomal RNA processing 8)

Decreased expression (2):
BID BAD
